Gene list: CPC006 A375 24H-pik-90-10.0
Species: Homo sapiens
Database: Enrichr library LINCS L1000 Chem Pert
Set type: genes differentially expressed after treatment with a drug or compound
Resource: https://clue.io/

Up-regulated or higher (31):
- ACSBG1 (acyl-CoA synthetase bubblegum family member 1)
- AKT1 (AKT serine/threonine kinase 1)
- ANGEL2 (angel homolog 2)
- ARID4B (AT-rich interaction domain 4B)
- ASAP2 (ArfGAP with SH3 domain, ankyrin repeat and PH domain 2)
- CDKN2D (cyclin dependent kinase inhibitor 2D)
- DBH (dopamine beta-hydroxylase)
- DUSP22 (dual specificity phosphatase 22)
- EBP (EBP cholestenol delta-isomerase)
- ENTREP3 (endosomal transmembrane epsin interactor 3)
- FCER1G (Fc epsilon receptor Ig)
- FOXI1 (forkhead box I1)
- GRIK1 (glutamate ionotropic receptor kainate type subunit 1)
- HNRNPH2 (heterogeneous nuclear ribonucleoprotein H2)
- HOOK2 (hook microtubule tethering protein 2)
- IGF1R (insulin like growth factor 1 receptor)
- IGHM (immunoglobulin heavy constant mu)
- NR0B1 (nuclear receptor subfamily 0 group B member 1)
- NR2F6 (nuclear receptor subfamily 2 group F member 6)
- POLR1HASP (POLR1H antisense, pseudogene)
- PRAF2 (PRA1 domain family member 2)
- PSME4 (proteasome activator subunit 4)
- PSMF1 (proteasome inhibitor subunit 1)
- SOS2 (SOS Ras/Rho guanine nucleotide exchange factor 2)
- ZNF839 (zinc finger protein 839)
- ZNF84 (zinc finger protein 84)
- ZNF93 (zinc finger protein 93)
- ZNHIT1 (zinc finger HIT-type containing 1)
- ZNRF4 (zinc and ring finger 4)
- ZP2 (zona pellucida glycoprotein 2)
- ZRSR2 (zinc finger CCCH-type, RNA binding motif and serine/arginine rich 2)

Down-regulated or lower (29):
ABHD2 ADCK2 ANKRA2 APP ARMC9 BCL6 BNC2 C5 CASP1 CDC42EP1 CDK10 DNAH9 ECEL1 FRS3 GAPDH GFI1B GHR GRN HROB IFNA2 KRT31 PRUNE1 PTPRC RPN1 ZNF783
ZNF79 ZNHIT2 ZNHIT6 ZXDB
